Organism: Homo sapiens
Source: Enrichr library L1000 Kinase and GPCR Perturbations
Set type: genes differentially expressed after knockdown, knockout, mutation or overexpression of the named gene
Resource: https://clue.io/

Up-regulated or higher (300):
NUDT13, BTF3, UBP1, LOC100287590, XRCC5, SERBP1, DNAH9, BORA, NEURL1, CMKLR2, PDPR, MAP3K13, UMPS, TECR, NFE2L2, CRISPLD2, CALB2, ZNF446, OLA1, TNFRSF1A, HCAR3, DEF6, ODF2, RNF170, CDC34,
CWC25, PRM1, ARF1, DHX29, PDGFRB, MTMR12, OR3A2, FGF8, CNNM1, ANKMY1, ITGB1, DDX1, POT1, PML, AARSD1, KDM4A, NSL1, GPR68, EIF5A2, CCDC106, RNASET2, NPM1, PTPN21, MRM2, KLF17P1,
DOCK6, EPHA1, NRAS, VPS39, BRME1, KCNK13, TTLL4, DIPK2B, FOXB1, HLA-G, UTP18, SLC1A4, LAPTM5, ATG5, EDN2, TBX5, LOC220077, FAM193A, KREMEN2, TUBGCP2, C2CD2L, C10orf95, DCTN4, MTA1, GREB1L,
VAC14, MYO15A, TBX1, GPT, AAK1, C14ORF56, ADK, ACVRL1, MAP3K14, AATF, FOSB, UBE2G2, CCT8, SERPINA10, CRCP, MECOM, RBBP9, NPHS2, STK10, GRIA3, SAMD9, PRSS23, MYCNOS, LCOR, IKZF4,
GRIN2A, DGKQ, DELEC1, KCNQ3, GGA3, RFC2, UBE2L6, SLC25A40, RRP12, SIGMAR1, DHDDS, LRRC1, PSD4, SLC8B1, ARID1A, PDS5A, KCNA2, GH2, IVD, GABRG2, HS6ST1, RPS6KA4, FCGR1A, MUSK, RPS24,
EWSR1, ARNT, SENP3, ZC3H14, OXCT1, POLRMT, LZTS1, NRP2, FOXL1, CCNP, GNB5, ADCY7, CCDC40, NSF, LOC100130741, USP7, MAP2K7, ATP2B3, SSTR1, RIN3, PECAM1, FBXO11, ZFTRAF1, ZNF221, KNTC1,
HNRNPK, EVL, PKNOX2, FH, MGAT5, ALX4, MAIP1, POLR1D, UBE2D4, MYEF2, CEP152, ID2B, MBD2, CSRP1, PLPBP, ITFG2, PPM1F, SLC1A5, HTR1D, PVT1, LOC100129361, IRS4, NAGK, ADAM2, POLR2E,
CEACAM21, ZNF197, SLC12A4, AKAP3, DNAAF1, GPR135, PDK2, MOS, THBS2, RPLP2, TCP10L, BLK, APEH, DYRK3, DAG1, SNX4, PPARA, XYLT2, SLC39A9, GRIN2D, GTF3C4, IRF2BP1, LOC100130331, SFSWAP, PDAP1,
PPP1R37, SRD5A1, APBB3, LRRC36, USP9X, TUBGCP3, RPS2P45, BTBD7, KANSL3, ATF7, STAMBP, MROH9, RBMXL2, LRP1B, H2AC18, XAB2, ZDHHC3, FAM20B, MTRF1L, SPATA1, ZMAT5, TMEM185B, ARK2N, PKD1P1, PKD2L2,
GABPA, SPI1, PYGO1, NANS, WWC1, EIF4G2, PGK2, RAB30, FLJ20712, PLEKHH3, LMTK2, PPIAL4A, CRYZ, ROCK2, BCL2L11, LILRA4, P2RX3, ZNF710, ATG9A, DRICH1, EIF2AK1, KISS1, SLC25A10, NET1, SPINK5,
NXPH4, FBXL8, SARDH, R3HDM4, SPTLC2, TP53, GLP2R, PRM2, TNNI3K, DCLK2, ACTG1, HERC2P3, TTC22, NRIP2, PRSS22, PIKFYVE, MANBA, ASIC3, KPNA1, HLA-DMA, SHH, MSH3, RXFP3, RELA, PLCH1,
SMARCA4, CDK6, PSME1, PPP6C, GDNF, ZBTB18, TAF7L, FAF1, SIX5, CDC27, PGP, CDY1, TRIM26, ARHGEF12, NOP14-AS1, VIPAS39, NRDE2, CTLA4, RAB7A, KIAA0509, WIZ, GNAI2, KDM4D, SPACA1, UBAP2L

Down-regulated or lower (300):
LTBP2, ZNF318, MPI, MCF2L, SMUG1, PDLIM4, GSTCD, ZFC3H1, LOC100507284, PCMT1, BARX1, EPAS1, MYNN, LOC400084, GUCY1B2, STAG2, PIK3C3, GLRX, RUSC2, ANKRD26, SLC17A7, DNA2, RNF185, ZNF512B, GRIN2C,
SYNGR4, HSD17B14, BBS10, TNN, HTR6, NPFF, MIR622, RGS6, OR1F2P, CHRD, TRPC2, DAB1, GPR161, TACR1, NRXN3, TBR1, RPL27, TRAK2, FKBP4, PROSER1, PPAN, GALNT6, SLC5A4, CLPS, C1orf50,
KDM7A, CA5B, PRLR, SECISBP2, AGGF1, UBXN6, ATRX, MAK16, PGAM2, LEFTY2, DICER1, ATG13, OR7E19P, STXBP3, DOC2A, CAD, TMEM151B, PLXDC1, ASF1A, MRGBP, KIR2DS5, COX7A2, KRT7, RUFY3, SLC15A1,
EZH1, TXNRD1, PGAM1, LZTS3, RBM12B, TMEM74B, GCKR, RMDN3, MXRA8, CCIN, JAK3, LOC441601, NAA80, CAPN6, PLOD2, MAB21L4, ACTR8, NRIP3, PLCH2, RNF5, DENND6B, SSTR3, PHF20L1, SAXO6, IL22,
SNTG2, TTC38, INTS7, KIAA0408, ADGRE3, EMILIN2, CSAD, DGAT1, ZBTB39, IGF2BP3, TCN2, TRAPPC14, KIR2DL5A, CALCOCO1, TOB2, MED27, RAD50, NUDCD3, GPR137B, GNAT3, CCNT2, PTGDR, MLLT1, LTBP4, SLC3A1,
CSTA, AZU1, RPLP0, SNX1, GLRA1, MAGEC3, LOC100131825, DKFZP434A062, TRIOBP, EGLN3, NKX2-5, PRDX3, PFDN1, RUNX2, INE1, CD160, AFF4, CHRNG, ODAD2, STEAP4, SAP30, ADAMTSL4, TRAPPC9, TNP2, NTN1,
ARHGAP33, CMA1, RAB40AL, LOC647070, BACE1, CLDN14, NYX, FBXO22, ABCA4, AGO3, POM121L2, CCAR2, GPR12, CRP, CD33, ADH1A, ZNF562, KLF3-AS1, SMC5, SLC3A2, SLC13A2, GPR75, SACM1L, TMED7, PJA2,
PJA1, JPH2, NBR1, MGAT3, ST8SIA5, DLEU2, POLR1HASP, ZHX3, UTP25, NHERF4, TRD, PDCD1, N4BP2L1, TUBB1, MATN3, C10orf88, HMGXB4, XPA, ALOX12, EVPL, MOK, TP53BP1, THUMPD2, CFAP70, MRPS14,
DNAH2, PPIL2, BMX, RBM12B-AS1, PRX, OCM2, EXO5, KRT83, NEK4, DNAJB14, HACD3, CABP5, CYP7B1, PSG7, AP3S1, SLC5A6, MATN1, DDX47, IGSF9B, SCN1B, KLHDC2, SMCHD1, GFOD3P, FANCL, CD7,
NUDT7, BEGAIN, GCHFR, HSPA4, GNS, ABCG5, ZNF337, GHRH, ZNF274, FLJ13224, MUM1, KRT37, KRT38, TMEM53, CD6, RPS27, LOC282997, POLR2H, FABP2, BTNL2, TACR3, MAPK1IP1L, ACE2, SUPT20H, MRPS16,
EPN2, BCL2, VENTXP1, ADARB1, MIER2, EXTL1, MIS12, ECH1, BLCAP, GLI2, GZMA, CCDC25, ROM1, CLEC1A, HCG26, ISCA1, GALT, HEPH, PXN, RGN, DVL3, CETN1, RAB3GAP2, GVINP1, ZNF257,
ALAS1, NPBWR2, ZNHIT1, PHLDB1, RANBP6, CRHR1, ITGA3, THTPA, PBOV1, NCSTN, ZFHX3, CKS1B, CDH13, MAP3K4, SIRT4, GNGT1, THRB, DPH2, GPR173, IRAK4, GTF2H2B, VTN, LOC100131532, GCM1, CCR8

Gene set: PRKD2 knockdown 96h HCC515
